Organism: Homo sapiens
Source: Enrichr library L1000 Kinase and GPCR Perturbations
Set type: genes differentially expressed after knockdown, knockout, mutation or overexpression of the named gene
Resource: https://clue.io/

Up-regulated or higher (300):
ABCB11, ABCB4, ABCC5, ACACB, ACO2, ACOT8, ACOX2, ADAMTS8, ADAMTSL2, ADGRV1, ADRB2, ALS2CL, ALX4, AMELX, ANKRD36BP2, ANO10, AQP5, AQR, ARSB, ART1, ATAD2B, ATP1B4, ATP2A1, ATP6V0A2, BAG4,
BAHD1, BCAT2, BICD2, BMP15, BRAP, BZW2, C1orf115, CACNA1B, CALCR, CARTPT, CASP9, CCDC57, CCDC70, CCDC82, CCDC92, CCR7, CDC16, CDKL5, CEP152, CEP290, CEP72, CFAP74, CHD9, CHIA, CKAP4,
CLK4, CLOCK, CNGB1, CNOT4, COL3A1, COPG1, COPS2, CPLX2, CRYBB2P1, CSTA, CTSD, CWH43, CYP1A1, DBP, DCTN2, DIAPH3, DOCK10, DROSHA, DTWD1, DTYMK, DUS4L, DYSF, EIF6, EMC6, ENO3,
ENTPD2, EPB42, EPO, ETAA1, EVI5, EXOC6B, EXOSC1, FAM106A, FAM224A, FAM86C1P, FCGR1A, FCGR1BP, FGF13, FOCAD, FOXE1, FRAS1, FSHB, FUT5, GDNF, GH1, GJA9, GMEB2, GOSR2, GSK3A, GUCY2F,
H2AC15, H2AC18, H3C11, H4C11, H4C7, HADHA, HAUS2, HCRT, HDAC2, HES1, HES2, HEXA-AS1, HLA-DQB2, HNRNPL, HOXA7, HRC, HRH4, HSP90B1, HSPG2, HTR4, HTR7P1, HUS1, ID2B, IFT140, IFT57,
IL12RB1, IL2, ITGA2, ITGB1, ITGB6, KCNH4, KCNJ4, KIAA0087, KLHL36, KLK14, KRT36, KRTAP5-8, LAMB4, LBX1, LENEP, LHX3, LIAS, LOC100130741, LOC441601, LOC646934, LPAL2, LTC4S, MAGEC2, MAK16, MANBA,
MCF2L2, MCHR1, ME2, MECR, MERTK, MFSD11, MLLT11, MOS, MRPL41, MRPS12, MRPS30, MS4A2, MSC, MSH4, MTOR, MTUS2, MUSK, MYCN, MYEF2, MYH3, MYL1, MYOG, MYOZ2, NAA60, NBAS,
NDRG2, NDST1, NGDN, NHEJ1, NHLH2, NPY6RP, NR2E1, NRGN, NRSN2, NT5DC2, NUDT7, OPRM1, OR3A2, OR7E14P, PARP6, PARVB, PCDHA5, PCDHGB6, PDCD11, PDK3, PEF1, PIBF1, PLEKHH3, PNLIPRP2, POLR2F,
POU1F1, PPM1H, PRDM11, PRO2012, PROM1, PRR11, PSEN2, PTCD1, PTCH2, PTPN13, PTPN21, PTPRB, RAB1A, RAB40AL, RARS2, RASGRP2, RASGRP3, RBM12B-AS1, RBM19, RBM26, RBM28, RBMXL2, RBP3, RET, REV3L,
RFPL1S, RIC3, RINT1, RPL3, RPS5, RRP12, RUNX2, RUVBL1, SCAI, SCFD1, SCIN, SCRN3, SEC14L4, SEC23B, SEC31A, SIK3, SLC18A3, SLC4A1, SLC5A12, SLTM, SOX14, SP3P, SPAG11A, SPAG7, SREBF2,
SUCLG1, SYN2, SYNGR4, SYTL2, TAAR2, TAPT1, TAS2R7, TAX1BP1, TBCD, TCOF1, TEX28, TFDP3, TIE1, TLL1, TLX2, TMEM120B, TMEM208, TMEM40, TRAPPC11, TRBC2, TRPC5, TRPM3, TRPM8, TSPAN2, TTF1,
TTTY2, TUB, TUBGCP5, TULP1, TXNL4B, UPF2, USP8, UTF1, UTP14C, UTP6, VDAC1, VPS54, WASF2, WNT1, YBX3, ZBTB32, ZCCHC4, ZFAND3, ZFTRAF1, ZNF142, ZNF211, ZNF274, ZNF41, ZNF446, ZSCAN12

Down-regulated or lower (300):
A4GNT ABR ACADVL ACVR2A ADAM11 ADCYAP1 AGBL3 AGPAT2 AIPL1 ALG12 ALX3 ANKRD12 AP3B1 AP4E1 APBA2 APBB1IP ASIP ASS1 ATOSB ATRNL1 ATXN2L ATXN3 ATXN3L ATXN8OS BLOC1S1
BRPF1 BTC C1orf21 C1QL1 C1QTNF1 C3orf36 C9 CA5B CALML3 CASR CCDC177 CCNB1 CCNP CD209 CDKN2C CEBPE CEP162 CEP41 CHD2 CHST4 CILP CLASP2 CLDN14 CMKLR1 COL11A2
CPAP CRKL CRTC1 CRYBA2 CRYGA CSRP1 CTNNB1 CXCR1 CYTH2 DAO DCSTAMP DDA1 DENND6B DERA DERL1 DESI2 DMWD DSTNP2 DVL1 E2F5 EFNB3 ELL2 EPN1 ERI3 EYA3
FAM131A FAM131B FAM13C FBXO46 FER1L4 FGF12 FGF18 FGF5 FOXN1 FUCA1 FZD9 GABARAPL3 GAP43 GCNT4 GEMIN7 GIPR GML GNAT3 GNGT1 GNL2 GPATCH4 GPR107 GPR12 GPR17 GRIN2A
GUCA1A H2AZ1 H2BC15 H3C6 H4C1 HACD3 HAO1 HCG9 HEATR1 HTR1B HTR6 IFNA1 IFNA5 IGF2R IL10RB IL17RC IL7R INE1 ITM2B IZUMO4 KCNJ1 KCNK10 KEL KIAA0040 KIF1C
KIF5A KIR3DL1 KIR3DX1 KLF12 KLHL22 KRT12 KRT9 KRTAP2-4 KRTAP5-9 LARGE1 LGI2 LHX5 LINC00652 LINC01565 LOC100130354 LOC100131298 LOC100272228 LOC100507619 LPAR3 MAGEC3 MAP3K12 MAP4K3 MAP6D1 MAPKAPK3 MAPKAPK5-AS1
MATCAP2 MBNL2 MC5R MED4 METTL16 METTL4 MFAP3 MICB MID2 MIEF1 MINK1 MLXIP MMP15 MS4A5 MUC2 NCKAP1L NCOA2 NCR2 NDRG3 NEUROG1 NKX2-2 NOL9 NPHS1 NR2C2 NSUN6
NTM NXPH4 OPTN OR10H2 OR10H3 OR1A1 OR2S2 OR3A1 OR6A2 OR7E87P OXCT2 PAK5 PCDHB1 PCDHB8 PCDHGB5 PCYT1A PDE4DIP PDPR PDSS2 PES1 PEX5L PF4V1 PHTF1 PIGP PKD1
PKDREJ PLA2G6 PLEK2 PLEKHA5 PLEKHM1 PNPO POLR2J POP1 POU3F1 PPARA PPIL6 PPM1F PPP1R2C PRAMEF12 PRDM10 PRKAA2 PRRG2 PTPRA PTPRJ PURG PYGM RAB40C RAP2B RARB RASA2
RELA RERE RFC1 RFX3 RIPPLY3 RNF17 RNFT1 ROM1 S1PR5 SCAF11 SCAMP1 SEMA7A SETD1A SH3BP1 SHOX SIGLEC8 SLC20A2 SLC25A30 SLC2A4 SLC30A4 SLC39A1 SLC39A9 SLC6A6 SLC9A3 SLC9A7
SMYD2 SORBS3 SOX21 SOX5 SPAST SPATA1 SPIDR SPIN1 SPO11 SSPN ST7L STXBP5L SZRD1 TACR1 TAS2R13 TAS2R3 TBCCD1 TCF20 TES TFDP2 THTPA TINAGL1 TLL2 TNP1 TNPO1
TP73 TRIM15 TRMT44 TRPM6 TUBB7P UBE2L3 UGGT1 UMOD USP11 VDAC3 WDR62 WDR76 ZBTB44 ZBTB48 ZFP30 ZNF141 ZNF276 ZNF362 ZNF408 ZNF440 ZNF609 ZNF778 ZNF80 ZSCAN26 ZXDB

Set: CAMK2D knockdown 96h HCC515
